# Beta-Estradiol 3-Benzoate-0.25 mg/kg in Corn Oil-Rat-Liver-0.25d

Organism: Rattus norvegicus
Source: Enrichr library DrugMatrix
Set type: genes differentially expressed in rat or human cells and tissues after a compound
Resource: https://ntp.niehs.nih.gov/drugmatrix/

Up-regulated or higher (298):
Erlin1, Myh9, LOC100910973, Tmbim6, Cela1, Hspa5, Egfr, Gamt, Grhpr, Bzw1, Per1, Atp5f1d, Flt1, Serpina3m, Nherf1, Adra2b, Trir, Nedd4, Eif4a1, Npc2, Spaca6, Naxd, Npm1, Cldn3, Pbld1,
Babam2, Sdf4, Rsl1d1, Cyp7a1, Ctss, Sc5d, Tmem126a, SULT1C1, Gclm, Fbln5, Gys2, Esd, Rdh11, Tardbp, Creg1, Bri3, RGD1309362, Ammecr1l, Cmc1, Vcan, Bola1, Serp1, Fgb, Orm1, Cyp4f6,
Btf3, Ephx1, Pop5, Msrb1, Ipo7, Cd74, C5l1, Isca2, Retsat, Vstm4, Psmb7, Spp2, Eif2s1, Ltap1, Dmac1, Ghdc, Atp5mc2, Clic2, Commd6, Fmo1, Pah, Fabp1, Npy2r, Emc6, Rbp1,
Mrpl18, Ibsp, Slpi, Sds, Bsn, Ppif, Acox2, Sdc2, Nptxr, Adm, Slc22a18, Rps15, Eci3, Stat2, Serpina10, Slc66a2, Psmd4, Usp18, Hmgcr, Serping1, Cyp2e1, RGD1561181, Prim2, Slc37a4, Alad,
Vps29, Cyb5a, Nr1i2, C18h18orf32, Fcna, Faap24, Plg, Stmp1, Polr2i, Amacr, Slc2a2, P2rx7, Uxt, Cdh17, Tmed7, Cops9, Gnpnat1, Manf, Polg2, Cxcl1, Azgp1, Stbd1, Fbp1, Pgrmc1, Rps6,
Ipo4, Tars1, Itpa, Ccdc86, Gjb1, Ddx1, Jade1, Ufsp2, RGD1563521, Eif2s2, Rps10, Cxxc5, Fbl, Fxyd2, Pdia4, Rpl6, Psme1, Cyp1a2, Snrnp25, Ilk, Selenop, Gars1, Ccl6, Sephs2, Sertad1,
Serpind1, C1qc, Tmem14c, Fbxw5, Cks1b, Use1, Psma4, Wdr12, Prdx1, Plac8, Sub1, Cyp3a18, Sec11a, Sccpdh, Apoa2, Nit2, Fgf9, Dohh, Rpl10a, Gdi2, Cpq, Akr1d1, Ndufa5, Rack1, Col18a1,
Atp5mc3, Gabrr3, C1h11orf58, Kdelr1, Gne, Popdc2, Wbp2, Csad, Cabs1, Selenof, Ifrd2, Poldip3, Grpel1, Ugp2, Sparc, Map2k5, Slc26a5, Enpp2, Crem, Cd302, Tsku, Brd2, Hacl1, Abca8a, Acsl1,
Aif1, Stac3, Pxmp4, Rbis, Sfr1, Dusp2, Ces1c, Inmt, Apoe, Retreg1, Hspa8, Hspe1, Ppp4r3a, Papss2, Slc27a2, Sec23b, Sult1e1, Ppp1cc, Ssr2, Urah, Yrdc, Hspb8, Ntmt1, Rbm8a, Slc25a10,
Psmb3, Rps19, Hprt1, Hao2, Rad23b, Ccdc92, Herpud1, Dcxr, Pnp, Gstt3, Apoc1, Tbca, Tram1, Rab3ip, Mpc1, Baat, Copb2, Nr0b2, Ywhag, Dapk1, Tyrobp, Slc9a1, Degs1, Ndufb8, Sdf2l1,
Gstm1, Mtarc2, Mat2b, Cyp2a2, Creld2, Tcp1, Lurap1l, Cxcl9, Mgat2, Mrps23, Lcat, Smim14, Cul3, Yipf1, Hrg, Psma6, C1qb, Jagn1, Stard10, Ctdsp1, Klkb1, Cfi, Atad1, Akr1c14, Mrpl17,
Uso1, Kdelr2, Hsd17b2, Rpl23, Cebpa, RGD1565889, Mtarc1, Sar1b, Usp3, Srm, Mrpl50, Cyp2c22, F5, Zfp354a, Bst1, Smad5, Psme4, C1qa, Rrp7a, Ppa1, Pkp2, Naxe, Kmt2b

Down-regulated or lower (302):
Aadac, Aadat, Abat, Abcb11, Acaa2, Acadl, Acadm, Acadvl, Acat1, Acly, Acox1, Acp2, Acsl4, Acss2, Adamts1, Adh1c, Adipor2, Adora3, Adtrp, Auh, Agpat2, Agxt2, Ahcy, Akap4, Akr1a1,
Alb, Aldh3a2, Aldh6a1, Amfr, Anapc5, Ang, Ankrd13c, Anpep, Apcs, Apoa1, Apoa5, Arg1, Arhgef19, As3mt, Asgr1, Asic3, Atp5f1a, Atp5f1c, Atp5mc1, Atp6v0b, Avpr1a, Bach1, Bckdhb, C13h1orf115, C1s,
C2, C3, C4bpb, Ca3, Carhsp1, Cavin3, Cct2, Ccz1, Cdc50a, Cdh1, Ceacam1, Cert1, CES5, Chmp5, Chpt1, Churc1, Cideb, Cisd1, Cisd3, Clpx, Clta, Cnot10, Cnot8, Comt, Cops6,
Cp, Cpb2, Cpt1a, Crat, Crot, Cth, Ctsh, Cxcl12, Cycs, Cyp2c11, Cyp2c6, Cyp51, Dars1, Ddc, Decr1, Depp1, Dlc1, Dpys, Dstn, Dync1i2, Ebpl, Echdc2, Echs1, Ehhadh, Ei24,
Eif5, Emc10, Emc3, Enpep, Enpp3, Ephx2, Etfb, Ethe1, F10, Fabp7, Fads1, Fads2, Fbxo9, Fcgrt, Fetub, Foxa1, Ftcd, Fth1, G0s2, G6pc1, Gabarap, Gbe1, Gc, Gcgr, Gckr,
Glul, Glyatl2, Gnmt, Gpbp1, Gsap, Gsr, Gsta2, Gsta3, Gucy1b2, H1f0, Haao, Hadh, Hadhb, Havcr1, Hibadh, Hmga2, Hmgcs1, Hnrnpk, Hnrnpm, Hp, HSD3B, Icam1, Insig2, Itih3, Itih4,
Ivd, Kank1, Kynu, Lamp2, Lamtor2, Laptm4b, Ldha, Ldhal1, Lhfpl3, Lhpp, Lipc, Litaf, LOC679725, Lypla2, Lyplal1, Mal2, Man1a1, Masp2, Mat1a, Me1, Mfn2, Mgat3, Mgst1, Mocs1, Mrfap1,
Mrpl32, Mrpl43, Mrps35, Msmo1, Mterf4, Ndufb10, Ndufb5, Ndufb7, Ndufs2, Ndufs7, Ndufv2, Nfe2l2, Nipsnap1, Nit1, Nlgn2, Nme2, Nqo1, Nr1h3, Nr1h4, Nudt4, Nudt7, Oplah, Osgin1, Pabir1, Pacc1,
Park7, Pccb, Pck1, Pdia3, Pecr, Pemt, Pex13, Pex5, Pgk1, Pgrmc2, Phb2, Pigr, Pitpnb, Plau, Plbd1, Plekhb1, Pmpca, Pmvk, Pnrc1, Pc, Pon1, Pon2, Ppdpf, Prelid1, Prph,
Psmb4, Pth2r, Pts, Puf60, Pxmp2, Pyroxd2, Rab17, Rab38, Rarres2, Rbbp7, Rcbtb2, Rdh7, Rfc1, Rida, Rnase4, Rnf19a, Rpl10, Rpl18, Rpl29, Rpl35a, Rps17, Rps20, Rps8, Rpsa, S100b,
Samm50, Scp2, Sdhb, Secisbp2l, Septin9, Serpina3n, Shfl, Sigmar1, Slc16a1, Slc19a2, Slc22a1, Slc22a7, Slc25a3, Slc25a30, Slc5a7, Slco2b1, Smpd1, Smpdl3a, Snw1, Sod1, Sod2, Srd5a1, St3gal6, Stmn1, Sult1a1,
Sult2a1, Tacr1, Tgm2, Tgoln2, Tle5, Tmem135, Tmem176a, Tmem248, Tsc22d1, Tspan31, Tst, Ttc13, Txn1, Txnip, Ubqln1, Ugdh, Ugt2b15, Upb1, Uqcrh, Urod, Vdac2, Vdac3, Vmp1, Vtn, Wsb2,
Ybx3, Zfp36l1
